# GSE230329_0_v_3_dextran_mouse

Organism: Mus musculus (genes given as human orthologs)
Source: Harmonizome dataset RummaGEO Drug Perturbation Signatures
Set type: drug perturbation
Association: gene-drug perturbation associations by differential expression of gene following drug perturbation
Measurement: gene expression by RNA-seq

colon water control colonic epithelium cage sex tnfr2 f/f vs colon dss tnfr2ko colonic epithelium cage sex f vil1 cre tnfr2 f/f (RummaGEO, )

Increased expression (960):
AASDHPPT, ABCB7, ABCD3, ABCE1, ABHD13, ABHD17B, ACACA, ACOD1, ACTN1, ACTR2, ADAM10, ADSS2, AEBP2, AGO2, AGO3, AGPAT5, AGPS, AHCTF1, AHCYL1, AKAP11, AKAP9, ALG10, ALG6, ALG9, AMOT,
ANAPC1, ANKRD17, ANKRD28, ANP32B, ANP32E, ANXA1, ANXA4, AP1G1, AP3M1, AP4E1, APAF1, APC, API5, APPBP2, APPL1, ARAP2, ARCN1, ARFGEF1, ARFGEF3, ARFIP1, ARGLU1, ARHGAP32, ARHGAP5, ARHGEF26, ARHGEF38,
ARID2, ARID4B, ARIH1, ARL1, ARMC10, ASH1L, ASXL2, ATAD2B, ATAD5, ATIC, ATL2, ATL3, ATM, ATP10B, ATP11B, ATP11C, ATP13A3, ATP2A2, ATP7B, ATP8B1, ATR, ATRX, ATXN3, AZIN1, AZIN2,
B3GALNT2, B3GALT5, B3GNT5, B4GALNT2, B4GALT6, BAZ1A, BAZ1B, BCLAF1, BDP1, BICD1, BIRC6, BLTP1, BMAL2, BMPR1A, BOD1L1, BPGM, BPNT2, BPTF, BRAF, BRD10, BRIX1, BRWD3, BTAF1, BTBD3, BTBD7,
BTF3, BZW1, BZW2, C1GALT1, CA12, CA13, CA9, CACYBP, CALM1, CANX, CAPN7, CAPRIN1, CARNMT1, CASD1, CASK, CASP2, CASP8AP2, CAST, CBX1, CBX3, CBX5, CCAR1, CCDC43, CCDC47, CCNA2,
CCNT1, CCNT2, CCT3, CCT6A, CCT8, CD164, CD2AP, CD38, CDC14B, CDC27, CDC37L1, CDC42BPA, CDC73, CDCA7, CDCP1, CDH17, CDV3, CEBPZ, CELF1, CENPE, CENPF, CEP295, CEP350, CEP43, CEP55,
CEP83, CERS6, CERT1, CFTR, CGGBP1, CHD1, CHD9, CHIC1, CHKA, CHM, CHORDC1, CILK1, CIP2A, CKAP5, CLCN3, CLDN2, CLOCK, CMAS, CMPK1, CNOT1, CNOT6, CNOT7, COG3, COG5, CPD,
CPNE3, CPNE8, CPSF2, CPSF6, CRAMP1, CREB1, CREBZF, CRK, CRLS1, CSE1L, CSNK1A1, CSNK1G1, CSPP1, CSTF2, CSTF3, CTDSPL2, CTNNAL1, CTNNB1, CTNND1, CTPS1, CUL2, CUL3, CUL4B, CWC22, CWH43,
CYB5B, CYCS, CYP51A1, DAAM1, DAPK2, DARS1, DBF4, DCAF1, DCBLD1, DCP2, DCUN1D5, DDAH1, DDI2, DDX1, DDX10, DDX21, DDX46, DDX6, DEK, DENND2D, DENND4C, DEPTOR, DESI2, DHRS9, DHX15,
DHX36, DHX9, DICER1, DIPK2A, DIS3, DKC1, DLG1, DMBT1, DMXL1, DNAH8, DNAJA2, DNAJC10, DNAJC13, DNAJC2, DNM1L, DOCK5, DPP8, DSC2, DSG2, DSPP, DYNC1I2, ECHDC1, ECPAS, EEA1, EHF,
EIF1AX, EIF2AK2, EIF2S1, EIF3A, EIF3E, EIF4EBP2, EIF4G2, EIF5, EIF5B, ELOVL6, EML4, ENC1, ENY2, EPHA4, EPRS1, ERAP1, ERCC6L2, ERMP1, ERO1A, ESCO1, ESF1, ESRP1, ETF1, EXOC5, FAM117B,
FAM135A, FAM13A, FAM199X, FAM76B, FAM8A1, FAM91A1, FAR1, FAR2, FARSB, FBXL5, FBXO45, FCHO2, FEM1B, FERMT1, FKBP3, FKTN, FMN1, FMR1, FNBP1L, FOXA1, FOXJ3, FRK, FRRS1, FSD1L, FUBP1,
G3BP1, G3BP2, GABPB2, GAD2, GALNT1, GALNT3, GALNT4, GAN, GAR1, GATAD2B, GCC2, GCLC, GCNT4, GDA, GGNBP2, GJB2, GLO1, GMCL1, GMDS, GMFB, GMPS, GNAI3, GNL3, GOLM1, GPAT3,
GPD2, GPX2, GRPEL2, GSPT1, GSR, GTF2A2, GTF3C3, GTPBP4, GUCY2C, GXYLT1, H3C13, HAUS6, HDAC1, HDAC2, HDC, HDGF, HEATR1, HECTD1, HELLS, HMGB1, HMGB3, HMGN2, HMGN5, HMMR, HNRNPA1,
HNRNPA2B1, HNRNPA3, HNRNPAB, HNRNPD, HNRNPDL, HNRNPK, HNRNPM, HNRNPU, HOMER1, HOOK1, HOXA11, HOXB9, HPRT1, HSD17B12, HSPA4, HSPA4L, HSPA9, HSPD1, HSPE1, HUWE1, IBTK, IDE, IDH1, IDI1, ILF2,
INO80D, INTS13, INTS2, IPO11, IPO5, IPO7, IPO8, IREB2, ITGA2, ITGA6, ITGB8, IVNS1ABP, IWS1, JAG1, KATNBL1, KBTBD8, KCNH7, KDM5A, KHDC4, KHDRBS1, KIAA1217, KIF15, KIF20B, KIF2A, KIF5B,
KITLG, KLF5, KLF7, KMT2A, KNL1, KNOP1, KPNA3, KPNA4, KPNB1, KRR1, KTN1, L1CAM, LACTB2, LARP4, LARP4B, LATS1, LCN2, LCOR, LCORL, LDAH, LDB3, LGR5, LIMS1, LIN7C, LMBRD2,
LNPEP, LPGAT1, LPO, LPP, LRATD2, LRIG1, LRP8, LRPPRC, LRRC58, LRRC8B, LUC7L, LUC7L3, LYAR, MAK16, MAL2, MAN1A2, MAP3K2, MAP4K5, MAPK1, MAPK1IP1L, MAPK8, MARCHF7, MATR3, MBTD1, MBTPS2,
MCM4, MDN1, ME1, MECOM, MED1, MED13, MED14, MED21, MEGF9, METAP1, METAP2, MEX3A, MEX3C, MGA, MGAM, MGAT4C, MIA2, MIB1, MID2, MIMS1, MIX23, MKI67, MKLN1, MLEC, MMGT1,
MOB1B, MORC3, MPHOSPH10, MPHOSPH9, MPP3, MPZL2, MRPL50, MRS2, MRTFB, MTERF3, MTIF2, MTPN, MTREX, MTUS1, MTX2, MUC3A, MUC4, MYB, MYEF2, MYL7, MYO18B, MYO1B, MYO6, MYSM1, NAA15,
NAA30, NAA50, NAF1, NAP1L1, NARS1, NASP, NBEAL1, NBN, NCBP1, NCKAP1, NCOA6, NCOA7, NCOR1, NDC1, NDUFAF4, NECTIN3, NEDD4, NEMF, NETO2, NFAT5, NFIB, NIPA2, NIPAL1, NIPAL2, NIPBL,
NKTR, NLRC4, NOC3L, NOCT, NOL8, NOLC1, NOP58, NOPCHAP1, NOX1, NPAT, NPM1, NR2C2, NSD1, NSUN2, NUCKS1, NUCLEOLIN, NUDCD1, NUDCD2, NUFIP2, NUP205, NUS1, OGA, OLA1, OPA1, ORC1,
ORC4, OTUD4, PA2G4, PABPC1, PAFAH1B2, PALS2, PANK3, PAPOLA, PAQR8, PARD3, PBRM1, PCGF6, PCM1, PCNP, PDE11A, PDE3A, PDE5A, PDIA3, PDS5A, PDSS1, PDZD8, PFKFB2, PGAP1, PGGT1B, PGK1,
PHC3, PHF20L1, PHF6, PI4K2B, PICALM, PIGA, PIGN, PIK3C2A, PIK3C2G, PIK3R3, PIKFYVE, PKN2, PKP2, PKP4, PLA2G4A, PLAA, PLCB4, PLCH1, PLEK2, PLET1, PLS1, PNISR, PNN, PNO1, PNPT1,
PNRC2, POF1B, POLQ, POLR1F, PPARG, PPIA, PPID, PPIG, PPIP5K2, PPM1L, PPP1CB, PPP3CB, PPP4R2, PPP4R3A, PPP4R3B, PPP6R3, PRDX1, PRDX3, PRKAA2, PRKAR2A, PRKCA, PRKCI, PRKDC, PROM1, PRP4K,
PRPF38B, PRPF39, PRPF40A, PRRC2C, PSMA3, PSMA6, PSMC6, PSMD1, PSMD14, PSME3, PSME4, PTAR1, PTBP2, PTBP3, PTCD3, PTGES3, PTK2, PTMA, PTPN4, PTPRD, PTPRT, PUM2, PUM3, PURA, PURB,
PUS10, PUS7, QSER1, R3HDM1, RAB14, RAD21, RAD23B, RALGAPA1, RALGAPA2, RANBP1, RANBP2, RAPH1, RARS1, RASA2, RBBP7, RBBP8, RBIS, RBM25, RBM26, RBM27, RC3H1, RC3H2, RDH10, RDH11, RELCH,
RESF1, REV3L, RFC1, RFX3, RFX7, RICTOR, RIF1, RIMBP2, RIOX2, RLIM, RMP64, RNF128, RNF38, RNMT, RNPC3, ROBO2, ROCK1, ROCK2, RPE, RPS27L, RPS6KA3, RPS6KB1, RSL1D1, RSRC2, RWDD1,
S100A11, S100A8, S100A9, SACM1L, SAMD12, SANBR, SBNO1, SCAF11, SCYL2, SDAD1, SEC63, SEH1L, SELENOI, SELENOT, SEMA5A, SEMA7A, SENP1, SENP2, SENP6, SEPTIN7, SERBP1, SERPINB5, SET, SETD2, SETD5,
SETX, SF3B3, SFPQ, SH2D4A, SH3BGRL2, SH3D19, SHPRH, SIDT1, SKIC3, SKP1, SLC12A2, SLC19A2, SLC30A4, SLC35A1, SLC35A3, SLC35G1, SLC38A1, SLC39A8, SLC4A7, SLC5A3, SLC7A11, SLK, SLMAP, SLTM, SMAD4,
SMARCA5, SMARCAD1, SMARCC1, SMC1A, SMC2, SMC3, SMC4, SMC5, SMG1, SMIM10L1, SMS, SNRNP48, SNRPE, SOCS4, SOS1, SOS2, SOX4, SPAST, SPPL2A, SPTBN1, SPTSSB, SQLE, SREK1, SRPK1, SRRM1,
SRRM2, SRSF1, SRSF10, SRSF3, SRSF6, SSB, SSR1, SSR3, SSX2IP, STARD4, STEAP4, STRAP, STRN, STYK1, STYX, SUPT16H, SUZ12, SWT1, SYNCRIP, SYPL1, TAC1, TAF1, TAF15, TAF1D, TAOK1,
TARDBP, TASOR, TASOR2, TAX1BP1, TBC1D8B, TBCCD1, TC2N, TCAF1, TCEA1, TCERG1, TCP1, TDG, TEAD1, TENT5A, TERF1, TFB2M, TFDP1, TFDP2, TFRC, TGIF1, THOC2, TIA1, TIFA, TIMCC, TJP1,
TLCD3A, TLCD4, TLR3, TLR4, TM9SF2, TM9SF3, TMCC3, TMED2, TMED5, TMED7, TMEM131, TMEM161B, TMEM170B, TMEM181, TMEM183A, TMEM245, TMEM33, TMOD3, TMPO, TMSB10, TMTC3, TNKS, TNKS2, TNPO1, TNRC6A,
TOGARAM1, TOMM5, TOMM70, TOP1, TOP2B, TPD52, TPM1, TPP2, TPR, TRA2A, TRIM33, TRIP11, TRMT10C, TRNT1, TRPM7, TSPAN8, TSR1, TTC14, TTC19, TTC21B, TTC39B, TTC9C, TUG1, TWF1, TXNRD1,
UBA6, UBE2H, UBE2N, UBE2V2, UBE3A, UBN2, UBQLN1, UBR5, UBXN2A, UCHL3, UCHL5, UGGT1, UGP2, UHMK1, UHRF2, UPF3B, USP1, USP14, USP15, USP24, USP34, USP45, USP47, USP7, USP9X,
UTP20, VCPIP1, VKORC1L1, VPS13A, VPS13B, VPS13C, VPS37A, VPS4B, VSIG1, WAPL, WDR36, WDR43, WDR75, WDR77, XIAP, XPO1, XPO4, XPOT, XRN2, YAE1, YAP1, YBX3, YES1, YIPF6, YME1L1,
YOD1, YTHDC2, YTHDF3, YWHAE, YWHAH, YY1, ZBTB33, ZBTB41, ZC3H15, ZCCHC2, ZDHHC15, ZDHHC2, ZDHHC20, ZDHHC21, ZDHHC3, ZFC3H1, ZFP91, ZFX, ZKSCAN1, ZNF106, ZNF148, ZNF207, ZNF260, ZNF292, ZNF445,
ZNF462, ZNF507, ZNF638, ZNF664, ZNF7, ZNF704, ZNF800, ZRANB2, ZYG11B, ZZZ3

Decreased expression (1155):
DENND4A, FCHO1, LGALS4, CD200R1, ID1, SIGLEC1, IFI30, PDLIM1, ERGIC3, CPM, GPR155, PLEKHG6, SH3BP5, GPX4, TAP1, CREG1, GNS, PPM1M, SLC25A11, PALM, RPS9, LHPP, PLEK, DLL1, ATP1A3,
CNPPD1, PIK3R6, MIB2, CYP4V2, HSPB8, NDUFA7, CA4, PPP1R37, RAMP1, NAPRT, ZEB2, ILDR2, CFAP20DC, LY86, KLF4, COL14A1, KCNK13, FKBP9, CSRNP1, RGS14, ITGB2, SLC25A23, PLD4, GPR132, FAM234B,
CYTIP, AKAP8L, EBI3, CCDC88B, HAVCR2, CARD19, NRG2, ANXA6, SFXN3, REXO2, WDR91, NTNG2, MEIS3, RENBP, BCKDHA, FOLR2, P2RX4, B4GALT5, MKNK1, SIK1, NHERF1, GLTP, PTPN6, SHISA5, DPEP1,
PACSIN2, GPSM3, ST6GAL1, GPR65, LITAF, MIDN, MAP7D1, ZSWIM8, PTPRU, JUNB, POLD4, HPN, RAC2, IRF4, APOE, ANPEP, CLIC5, DOK3, ACE, KIF21B, CDHR2, PLAU, FLT3, MAP3K8, DUSP5,
RPL36, BAG6, ACP2, GPR146, CHST7, SH3TC1, PTPN22, UCP2, NRROS, B2M, ATP2C2, CHMP1A, CFP, ABCB1, RGS10, CD37, ADGRD1, GNB2, NPL, TBC1D8, COTL1, VIT, TCEA3, ALDH3B1, GPR34,
RFTN1, PLEKHO1, RASAL3, RASGRP1, IRF5, RASSF7, CASS4, PREX1, WAS, SLC7A8, UNC5B, CTSC, SERTAD1, SLC8B1, SASH3, GABARAPL1, FGFR3, KHK, FAM20C, TRPM6, JAML, S100A13, PYROXD2, SLC26A3, ARAP1,
ABCA1, SNX8, HLA-DMB, PID1, RAPGEFL1, GRAMD1B, MEFV, TNFSF12, IGSF6, DNASE1L3, AXL, TRIM47, SUSD1, CYP27A1, TMED3, RCSD1, NECAP2, BATF3, ABHD12, SLC15A3, FURIN, RAB11FIP5, IFI27L2, FYN, LHFPL2,
CAPN13, CRLF2, AQP8, KIAA0930, GRB2, ABCG5, S100A4, THEMIS2, REG4, STK10, STARD8, SDC3, SYK, YBX2, SH3BP1, DNASE1L1, RIN3, NIBAN1, RAB7B, EHMT2, MSR1, ITGA4, PIM1, DHX58, CAMTA2,
SLC38A12, ATP8B2, ALOX5, CCL22, ELMO1, BMAL1, GMIP, ECH1, KYNU, CYTH4, LAPTM5, MDFIC, FLI1, ADSS1, CDKN1A, CTSA, MYO1G, NR1H2, PLIN2, BTK, ABHD16A, SLC4A2, KMO, MFSD11, IL1B,
SLC15A1, PLD3, CLEC7A, CYTH1, PSAP, TRERF1, FERMT3, IL17RC, CACNA1I, CD300LB, SULT1A1, FOS, VIM, SLC13A2, BCAS3, FTH1, ATP6AP1, WDFY2, FER1L6, M1AP, SELENOM, C5AR1, SYTL1, ATP6V0D1, GADD45A,
MISP, NPC2, CD300A, SEMA4A, FGD2, ARHGEF19, B3GAT3, GNAI2, SCNN1A, KIF1C, ATP12A, CD48, RBCK1, EMILIN2, PLXNA4, PDZK1IP1, SLC29A1, SUN2, ARHGEF10, SLC30A10, LMO2, ANAPC2, KIFC3, STX2, PDLIM4,
RCN3, PTTG1IP, HGFAC, FCRL2, CCND3, SLCO2B1, CSF2, MPP1, NFIC, ANO1, DDIT3, CTSZ, WDFY4, DPP7, WWP2, TMEM106A, TGFBR2, PRSS23, ITGA9, FBXO32, SARAF, ST3GAL5, ENO3, RALGDS, GAA,
GLMP, BASP1, TREM2, ST3GAL4, SLC25A34, CD52, TRH, CXCR4, BTLA, CHKB, INMT, TSC22D4, HDAC6, SCIN, ADRB2, RAB6B, HTRA3, DHRS11, CD40, BST1, PNPLA7, DDAH2, SLAMF9, NUAK2, SLC6A8,
GAS7, FKBP8, ORMDL3, HAAO, CSK, MCOLN1, SPI1, NDRG2, NFAM1, ANTXR2, ITIH5, TSPAN33, EVL, IGSF9, PI16, CTSL, CD82, TPST2, RBP2, COX7A1, HVCN1, FNBP1, FHL1, PILRA, SAMHD1,
TIFAB, RUNX3, ITIH2, IL9R, CX3CR1, TLR8, SCARF1, NSMF, PMP22, TACC1, VAV1, CPQ, CDC42SE2, TMEM37, ADGRE1, PPM1J, IL10RA, CCL24, OTULINL, IGFBP3, LRRC25, SELENOP, CUL9, ATP8B4, KCNAB2,
GSTT1, RAB31, TLR2, RPL18A, ETV3, PRKCZ, ARL5C, PIM3, TFEC, NR4A1, COX4I1, ITM2C, ATP6V0B, TYROBP, CD180, CD6, ELMO3, SNTA1, ITPKB, TAPBP, CORO2B, LCP1, COL16A1, SMPD1, HEXB,
NAALADL1, RUBCNL, SIRPA, IL2RG, PENK, CMTM3, TRAPPC6A, MYO5A, CRACR2A, PNPO, TTC7B, MAP4K2, ARHGAP45, AAMP, IL16, PLEKHO2, LY9, VSIG4, IER2, STX4, LRP1, MSN, OSM, OGFRL1, PLBD2,
LAMP1, ARL4C, C16orf54, DUSP1, CHST12, FXYD5, KLC4, H2AZ2, RABEP2, PRUNE2, INPP5D, TGM3, TBXAS1, SUSD3, REEP5, DIO1, KCNF1, C1QC, F13A1, H2AC25, SLC25A12, ADAP2, LIPA, SIRT2, PGF,
ADAMTS10, UNC93B1, TGFB1, GNA12, ABCA9, CD2, RINL, HMOX1, RIC8A, OLFML1, RGL1, OPHN1, CD33, HDAC9, CYP2S1, B3GNT8, ABAT, SGPL1, TLR9, BIN1, LPXN, SLAMF8, CELA1, RNASE4, P2RY6,
SBNO2, ACKR3, TICAM2, PPFIA4, SLC35E4, RASSF5, PCCB, HFE, GDE1, HSD17B8, ADGRG5, MCL1, RILPL2, GBGT1, LDB1, MYH7B, MYO15B, PDXK, BCAS1, HOXB13, GPR31, ESYT1, DSE, EPB41L1, SLC11A1,
LEPR, CYBB, WNT11, NR1D1, RASGEF1B, HLA-DOA, ZNF276, IL10, E4F1, BIN2, RNASE6, AOAH, ESPN, PARVG, IRS2, CTSF, RTN4R, TNNI1, TBC1D22A, GADD45G, OAT, ATP13A2, RNASEK, CDHR5, CD68,
RHOC, GTPBP2, ABCA7, GMPR, SYN2, TRAF1, SPIC, MRC1, OSBPL5, CD86, FMNL3, MAN2B2, ST8SIA4, CTSS, MXD1, PLXNC1, CCDC102A, MEF2C, UBTD1, UNC119, EEF2, HLX, TTR, VKORC1, TPP1,
ECM1, NOP53, ATOH1, ABCD1, CRIP1, AURKAIP1, FNDC9, ERLN, TSPO, CTSH, LOC728743, LAMTOR2, LTC4S, SLC48A1, RNF167, TNFSF9, TNXB, FXYD4, NXPE2, GAS2L1, TRAFD1, NCF1, CLDN3, TMEM9, SCIMP,
RNF149, C1QTNF2, SLC5A6, PSTPIP1, C3AR1, PLEKHG5, FES, SLAMF6, SLC25A20, CD81, ID3, HIP1, HLA-DMA, MCRIP1, ATP6V0C, GM2A, RPL18, GANC, ITGAM, YPEL3, EDF1, TNS1, FBLN1, IL1A, NLRP3,
ASB2, PFDN5, ADAM33, TRPV4, RGS18, RBPJ, RGS1, ARHGEF6, IL21R, BEST2, CXCL16, NINJ1, APPL2, MAF, CCS, DENND4B, ABI3, CD34, ZG16, ZNF385A, DHRS1, PIK3AP1, MIIP, ARHGAP9, SLC9A9,
TNFAIP2, PLA2G7, PDZD7, LRCH4, C1QA, ITGAE, CLEC12A, ALOX5AP, BATF, P4HA1, CADM1, DENND1A, TRIM62, PDGFB, ADAMTSL4, GNGT2, CSF2RB, PCDHAC2, NFKBIE, PLXND1, RETREG2, NFKBID, CD9, RABAC1, CXCR3,
CD80, PC, ARL4D, CSAD, FAM117A, FMNL1, OS9, NUDT22, CCDC9, CMTM7, FCGR1A, MSRB1, SLC43A2, ENTPD1, TAGLN2, STARD9, PDLIM2, GADD45B, HAO2, CCN2, ARHGEF1, PPP1R12C, PF4, HSD17B2, ARHGAP15,
RHOH, ARRB1, PSMB8, LCP2, MROH1, RAB20, MAN1C1, JUND, RPL8, ADCY7, WBP2, ANKRD9, EHD1, PEA15, PARVB, C1QTNF3, MPND, OTUB1, LFNG, WNT8B, TRIM3, LTBP4, CNDP2, TXNIP, IP6K1,
COPZ2, FAM193B, PKN1, PER1, VPS37B, ZDHHC14, CBFA2T3, HPS1, ZBTB7B, UBXN6, ARSA, ADGRE5, RAB3IL1, HPGD, SLC34A2, NRP1, CLN8, FCGRT, PRKAR2B, DVL1, PRKCD, FYB1, RPS27A, LYPLA2, ASGR2,
ST3GAL1, SLC29A3, PTAFR, NENF, TPCN1, MAML2, SH2B3, TMEM259, CYP2F1, BLVRB, H3C1, SERPINF1, GPT, STARD10, RGL2, EVI2A, PTPN7, ZBTB22, MTNR1B, SORBS3, ELMO2, PTMS, MAN2B1, SELENOW, ZBTB4,
EMP3, SELPLG, CD74, ACP5, THRA, ZAP70, MME, PLEKHM2, TM6SF1, SYCN, GPR183, CYFIP2, NDUFA1, PCK1, PIK3CD, ARHGDIB, IKZF1, HK3, PHLDB1, EPHX1, TGFBI, PRDX5, MNMIP1, ILK, ZNF775,
UBA7, ALDH2, CHP2, SLC18A1, IGFBP6, PRKD2, C19orf38, SCPEP1, PAPSS1, PIP4K2A, MFSD12, HEXA, SIPA1, ATP10A, FXYD1, SEC14L1, IL4R, FLCN, EHD4, CAPN9, MARVELD1, PRKCB, BMP2, KRT8, PRCP,
EPS8L2, TAP2, FAM3D, AHNAK2, LAT2, CD36, TLR7, ANXA5, TSPAN32, ARHGEF3, KCNJ10, HLA-DQA1, HAGH, SLA, PIP5K1C, IER5, NAGLU, PPFIA3, ARRB2, ZFP36, PIGZ, TM4SF19, GMFG, BANK1, IL12B,
TAMALIN, MS4A14, ADPRH, CORO7, USE1, TEX264, SLC41A3, TTC39C, GUCA2A, KCNA3, PPP1R9B, CD72, COQ8A, PKD1, MYO1F, PIANP, C19orf33, DPEP2, RASD2, NAB2, PRR15L, TLR5, FMO2, PDE4B, PLLP,
MMP12, HERPUD1, CCL17, SEMA6B, IL6R, CCR2, TLN1, PINK1, STIM1, LSP1, BST2, LYVE1, PTPN1, KLRK1, TREX1, GPR162, CFAP53, EVI2B, C1QTNF1, SH2D2A, TNIP1, SPACA9, CRIP2, WDTC1, MAP1LC3A,
FOXO3, KANK2, RASGRP4, TST, PPP1R18, CYB5R3, FGFR1, MYOC, ITGAX, STAB1, HCFC1R1, GNL1, GATM, TCP11L2, ARL8A, TGM1, ABTB1, CD226, DOCK2, SMIM5, CD93, PFKFB4, JDP2, DOCK10, SLC37A2,
UROD, KCTD12, CDC42EP3, SERF2, ADH1C, JUN, TBC1D17, LYL1, MMP23B, CEBPD, ADAM19, MFAP5, EFHD2, GRIK5, GSN, HPD, DCSTAMP, PHF1, CCL2, FAU, ID2, RAPGEF1, RASSF2, FMO1, SPINK1,
CLCA1, PTPRE, CLPS, MAFB, PLBD1, NOTCH2, GRINA, RTN1, DUSP2, ARHGAP25, KLHL6, HID1, ANXA13, FXYD2, GAS6, TAGAP, TYK2, APOBR, ABCD2, PTPN5, PLA2G15, SLC1A5, ABCA2, WDR81, AIF1,
SLAMF7, SYNPO, EPOR, SLC27A1, P2RY12, CYTL1, CA2, MGAT1, TRPV2, FBXW10, WFDC2, CD14, AP1B1, FCER1G, TPPP, TMEM86A, ASAP1, CTNS, KLF2, ASB10, GGTA1, NCF2, CRYL1, ARHGAP4, HACD4,
KLC1, NTPCR, RASA4, IFNAR2, SERINC3, SLC9A3, GPNMB, EFNB1, DAB2, THOC5, UPB1, CUEDC1, VSIR, QSOX1, EFNA1, ARHGAP22, CLEC3B, STMN2, CCRL2, DOK2, CANT1, IRF7, C1QB, GNG2, CTSD,
TFF3, PCOLCE2, CCR1, FBLN2, CSF1R, MAGED2, CIC, GRN, FCGBP, PSMB9, GPT2, ACER1, LMNA, PDK2, LAMC1, MS4A4A, CD53, CD84, NCKAP1L, ENTPD2, QKI, PFKFB3, RGS19, ACAP1, AMZ1,
KLRG1, NCF4, DPM3, HEPACAM2, EVC, LRPAP1, IRF3, RNF19B, ARHGAP30, CIRBP, EDN2, ITK, ADAM8, LGALS1, SLC2A8, AP1M1, H1-2, PLEKHM3, CREB5, CLCN7, FOXRED2, CD83, ITM2B, LGMN, C1orf162,
KXD1, SPHK2, PARP10, GBA1, PLCD1, P2RX7, CMKLR1, TP53I13, THBS3, P2RY13, DUSP14, LENG9, TUBB6, SOCS3, SCN1B, TSLIG3C, PXDC1, GGH, CORO1A, SP100, SLC20A1, CORO1B, SRGN, TPPP3, GNA15,
DENND5A, CDC42EP5, SYNE3, SLC6A4, STAC2, ZDHHC8, TOM1L2, PLAC9, MTCL2, ADAM15, H3-3B, NAAA, MGST3, NEURL1, STAP2, MAPKAPK2, HCLS1, FTL, RYR1, SPTA1, BHLHE41, PRDM1, SIDT2, VAMP8, ARF6,
CAMK1, CIMAP1B, PHGR1, CTSB, PPT1, PTPRC, MYL6, TPSG1, RPL19, GABARAP, DNM2, SLC3A2, CARD9, SPINK4, CYSLTR1, CACNA1E, PLTP, MEGF8, BHLHE40, CKMT1B, MICAL1, MS4A7, CELF2, SQSTM1, TIPE2,
TBC1D9B, OGFR, TCIRG1, GRK2, TBC1D9, OLFM1, TCN2, CIITA, BMP6, FGR, TUBB2A, HLA-DOB, CD4, SRMS, IL1R2, NDUFA13, NAGA, UAP1L1, ZMYND15, IL11RA, NUCB1, SLC13A3, DOCK8, TMEM50A, TLE5,
PLOD1, ITGB5, VPS18, ACAP3, MAFK

Study: GSE230329
Link: https://rummageo.com/term-search?q=GSE230329
